Organism: Homo sapiens
Source: Harmonizome dataset Carcinogenome Chemical Perturbation Carcinogenicity Signatures
Set type: small molecule perturbation
Association: gene-small molecule perturbation associations by differential expression of gene following small molecule perturbation
Measurement: gene expression by L1000 assay

Increased expression (15):
AGR2, LAGE3, ABCC5, EPHB2, PDIA5, CASP7, ARPC1B, CNRIP1, STXBP1, MELK, ANO10, GALE, ANXA5, ADGRE5, SSBP2

Decreased expression (8):
- HACD3 (3-hydroxyacyl-CoA dehydratase 3)
- ITGAE (integrin subunit alpha E)
- TENT4A (terminal nucleotidyltransferase 4A)
- PIK3C2B (phosphatidylinositol-4-phosphate 3-kinase catalytic subunit type 2 beta)
- PRPF4 (pre-mRNA splicing tri-snRNP complex factor PRPF4)
- RPA3 (replication protein A3)
- P2RX5 (purinergic receptor P2X 5)
- ZDHHC4 (zDHHC palmitoyltransferase 4)

Gene set: CRCGN015_MCF10A.WT.HP_24H:L13
etodolac 99.8 um perturbation at 24 h in MCF10A.WT.HP (Carcinogenome)
